Set: d-serine 71077 rat GSE10748 sample 3390
Species: Rattus norvegicus
Database: Enrichr library Drug Perturbations from GEO
Study: GSE10748
Set type: genes differentially expressed after treatment with a drug or compound
Resource: http://www.ncbi.nlm.nih.gov/geo/

Up-regulated or higher (414):
Epb41l3, Ckb, Adgrb3, Tfrc, Chgb, Pja1, Atp6v1a, Atp1a1, Disp2, Becn1, Pde2a, Ppme1, Ube2d3, Timm23, Mtmr6, Arl2bp, Cltc, Uqcrc1, Dbn1, Sumo2, Arxes1, Pgm2l1, Foxg1, Mtarc2, Skp1,
Nrgn, Atrnl1, Tmsb10, Ppp2cb, Gria3, Ly6e, Npy, Atp5pb, Rap1gap2, Trim2, Mdh1, Prdx5, Ppa1, Hs3st2, Nckap1, Tecr, Bbln, Gapdh, Camkk1, Napa, Paics, Ndufa8, Uqcrfs1, H2az1, Snrpn,
Neurod6, Atp6v1c1, Ldha, Rtn3, Stx1a, Rab6b, Psma6, Gdap1, Selenof, Dtd1, Tspyl1, Tyro3, Anxa11, Cap2, Atp5f1c, Slc4a10, Zfr, Cnbp, Rraga, Syt4, Rps29, Uqcrc2, Nsg2, Coro2b, Cox6a1,
Tcp1, Ddn, Map1b, Gnl3l, Stmn1, Opcml, Idh3a, Pin1, Mef2c, Nlkl1, Prkcb, Snca, Dusp3, Psmc5, Cnrip1, Hnrnpa0, Slc25a22, Rpl10, LOC683751, Git1, Tm2d3, Rpl21, Tceal1, Prkcg, Vip,
Serinc1, Rps14, Laptm4a, Cycs, Dkk3, Atp5mk, Pi4ka, Mmp17, Vxn, Bud31, Wasf1, Rpl6, Rapgef2, Rps2, Arhgdig, Sdha, Glrx3, Schip1, Ids, Ankrd46, Rcn2, Rasgef1a, Oaz1, Gda, Canx,
Ndufb4, Uqcrb, Iscu, Septin7, Uqcr10, Cdipt, Vps28, Rab3a, Atp6v0d1, Tusc3, Rab6a, Slc24a2, Gpi, Etl4, Pkm, Sat1, Elob, Dpysl2, Faim2, Park7, Atp6v1f, Bcat1, Got1, Sgk1, Rnf14,
Nop10, Usp14, Ociad1, Mmd, Ctsa, Scg3, Map2k1, Uba1, Nsf, Mllt11, Gprasp2, Idh3g, Dnajc6, Plpp3, Rpl29, Pebp1, Eif4h, Mal2, Morf4l1, Slc17a7, Gabrg2, Grcc10, Npas2, Lmo4, Hspa12a,
Astn1, Selenow, Rtn4, Eif3e, Eps15, PMF31, Nrn1, Fkbp3, Glul, Morf4l2, Plcxd3, Ctsb, Vps35, Tpi1, Atp5pd, Eno1, Calm2, Inpp4a, Hsp90b1, Pcnp, Ywhah, Ppp3cb, Cx3cl1, Rpl22l1, S100a9,
Gas7, Jak1, Ola1, Stx7, Syt1, Dync1li2, Rabac1, Ak5, Sult1a1, Elmod1, Septin5, Tomm20, S100a10, Nptx1, Tmx2, Vsnl1, Mtch1, Efhd2, Satb1, Sptbn2, Rpl4, Ube2e3, Cdc50a, Atp6v1e1, Dmac1,
Clta, Rps3, Arpc3, Rps5, Arf1, Bex1, Prps1, Ldhb, Tspyl4, Plk2, Dhx15, Ndufab1, Rpl11, Nptn, Slc25a4, Fxyd6, Pdhb, Pcbp1, Psmb4, Prnp, Arpc5, Pcdh8, Fth1, Thtpa, Eif4g2-ps1,
Gabarapl1, Vdac3, Rbm3, Atp5f1a, Syn1, Tmx4, Scp2, Nedd8, C17h6orf62-ps1, Ctsd, Lyz2, Pcmt1, Pfn2, Vapa, Serpini1, Atp6ap2, Atp6v0c, Lamp5, Ppt1, Tspan7, Sst, Itfg1, Vps41, Stmn3, Arl8b,
Rab11fip4, Gnai1, Cadps2, Epdr1, Mgst3, Sub1, Atp5mf, Rtn1, Mat2b, Coxfa4, Gpd1, Tmx1, LOC100912219, Dclk1, R3hdm1, Ran, Hpcal4, Bsg, Ly6h, Ncald, Vdac1, Gng3, Mpped1, Slc22a17, Psap,
Cox4i1, Kifbp, Rps3a, Psmd6, Nell2, Camk2a, Cplx1, Lingo1, Ctss, Cops6, Htra1, App, Rps15a, Gdi1, Dnaja1, Rnf227, Timm8b, Dctn1, Tmem35a, LOC363306, Ap2m1, Snap91, Cep19, Srp14, Zcchc18,
Wdr13, Kcmf1, Fkbp1a, Esd, Pfkp, Sec23a, Scg5, Rack1, Rnasek, Baalc, Hnrnpk, Ppia, Snrpd2, Ywhaq, Pgam1, Synj1, Anapc11, Hist3h2ba, Itm2c, Apbb1, Tppp, Hpf1, Napb, LOC501091, Khdrbs3,
Tmem178a, Actb, Zranb2, Bnip3, Tacc2, Cyc1, Gabra1, Rbx1, Gucy1b1, Egr1, Atp6v1b2, Tmem59, Pkig, Ttr, Rbbp7, Srsf5, Dynll1, Bhlhe22, Crym, Bend6, Cox5b, Aldoa, Sort1, Lmbrd1, Clstn1,
Nbea, Tspan3, Dnm1, Rpl41, Plekhb2, Itih3, Ctxn1, Rpl15, Atp6v1d, Nrcam, Ggt7, Rps16, Atp6ap1, Ywhae, Tmem50a, Emc4, Cyfip2, Nrsn1, Atxn7l3b, Fgf13, Arf3, Cfl1, Ppp1ca, Glrb, Gabra5,
Plcb1, Adcy9, Stx1b, Psmb1, Ptprn, Ywhaz, Hprt1, Lage3, Selenop, Fam107a, Thy1, Ccn3, Tmem59l, Uchl1

Down-regulated or lower (186):
Abi2, Adarb1, Adgrg1, Alcam, Anp32b, Apod, Aqp4, Arc, Arhgap5, Atp1a2, Atp1b1, Atp2b1, Atp5f1e, Atp5mc3, Avp, B2m, Bcas1, Bcl11b, Bex3, Brsk1, Btbd3, Calb2, Calm1, Camk2b, Camta1,
Cartpt, Cat, Cd81, Cdh22, Celf4, Clk1, Cnih2, Cnp, Coch, Col3a1, Cops9, Cox17, Cox6c, Cox7b, Ctnnb1, Cyp51, Dbi, Dbndd2, Ddah1, Ednrb, Efcab14, Eif5a, Elmo1, Epb41l2, Evi2a,
Fabp5, Fads1, Fam120a, Gfap, Glud1, Gpm6a, Gpr88, Grin2c, Gsn, HBA1, Hbb-b1, Hmgcs1, Hnrnpl, Hpca, Hsp90aa1, Hspa8, Ina, Inf2, Ivns1abp, Klhl13, Lamp2, Hbbl1, LOC100360507, Trnp1, LOC100912222,
LOC100912727, Rpl37a-ps12, Zfp106, Rps2-ps42, Hbb-bt, Lpar1, Lrp12, Lsamp, Map1lc3a, Marcksl1, Mbp, Metrn, Mgp, Mobp, mt-Co1, mt-Cytb, mt-Nd1, mt-Nd2, mt-Nd3, Mt3, Ncdn, Ndrg4, Ndufa1, Ndufs5, Nefh,
Nek7, Nsmf, Ntng1, Nxf1, Olfm1, Otud5, Oxt, Pbx3, Pcp4, Pcyt2, Pde10a, Penk, Phactr1, Phldb3, Plekhb1, Plp1, Pmch, Ppp1cc, Ppp1r1b, Ppp3ca, Prkcd, Prpf19, Ptgds, Ptn, Ptpn5,
Ptprz1, Qki, Rap1gap, Rasd2, Rbm5, Rexo2, Rbbp4l1, Meg3, Rgs7, Rnd2, Rpl13a, Rpl19, Rpl22, Rpl23, Rpl27a, Rpl28, Rpl30, Rpl31, Rpl36a, Rpl37, Rpl7a, Rps18, Rps19, Rps21, Rps7,
Rps9, Ryr3, S100a13, Sarnp, Scd, Scg2, Scn4b, Septin4, Serbp1, Sertad2, Set, Sfxn5, Slc17a6, Slc4a4, Snhg11, Sparcl1, Spock3, Srrm2, Sv2b, Thoc5, Thsd7a, Tmem222, Tmsb4x, Tomm7, Tpt1,
Trak2, Ttll7, Tuba1c, Tubb2a, Tubb4a, Ubb, Ubn2, Vav3, Vim, Ybx1, Zeb1
